# Gold Sodium Thiomalate-8 mg/kg in Saline-Rat-Kidney-28d

Organism: Rattus norvegicus
Source: Enrichr library DrugMatrix
Set type: genes differentially expressed in rat or human cells and tissues after a compound
Resource: https://ntp.niehs.nih.gov/drugmatrix/

Up-regulated or higher (302):
Aadat, Acadvl, Acsl4, Acss2, Acta2, Adss2, Agrn, Ak3, Ak4, Akr1b1, Akr1b15, Akr7a3, Alas1, Aldh6a1, Amfr, Anapc11, Ankrd13c, Anxa1, Arfgap3, Arhgdib, Arhgef18, Aspg, Atp5f1a, Atp5f1c, Atp6ap2,
Bach1, Baz1b, Bkgd, Btg2, Bzw1, C17h6orf62-ps1, C1h11orf58, C1qbp, Calm2, Capg, Ccng1, Ccni, Cdc50b, Cdh1, Cdip1, Cdipt, Cdk11bl1, Cdkn1a, Cdkn1c, Cdv3l1, Chmp5, Churc1, Cib1, Cisd1, Clcnka,
Cltc, Cmtr1, Col18a1, Coprs, Cpeb4, Cstb, Ctnnal1, Ctsh, Ctsl, Cwc22, Cyb5a, Cycs, Dab2ip, Dalrd3, Ddx1, Defb1, Depp1, Dgat2, Dio1, Dnajb3, Dsp, Dusp2, Dync1i2, Dynll1, Eef1b2,
Eif2s1, Eif3h, Eif5, Emc3, Enpep, Entpd4, Epcam, Ephx1, Ethe1, Etnk1, Fam111a, Fam91a1, Fbxo11, Fbxo9, Fh, Fkbp5, Flna, Fmo3, Fnbp4, Pfas, Fth1, Fxyd2, G6pd, Gal, Gars1,
Gbe1, Gclc, Gdf15, Glul, Gnb1, Gpha2, Gsta2, Gstm1, Gsta3, Gstp1, Gstt3, Gucy1b2, Hipk1, Hmgb1, Hmgn1, Hmgn3, Hmox1, Hnrnpk, Hypk, Ifrd1, Igfbp5, Inmt, Irak1, Isyna1, Itm2c, Itpa,
Jade1, Kcna2, Kdelr2, Pnp, Kti12, Lactb2, Lamp1, Lamtor2, Larp4b, Lcn2, Ldha, Ldhal1, Lgals3, Lhpp, LOC286991, LOC302085, LOC685548, Lrpap1, Lsm14a, Mal2, Map4k3, Mat2b, Mcrip2, Me1, Med20,
Mgat4b, Mgmt, Mgst1, Mif, Mpp1, Mrpl53, Mrps30, Msrb1, Ncbp1, Ndufa3, Ndufaf8, Ndufb7, Nedd4, Nherf1, Nit1, Nme2, Odc1, Ola1, Osbpl9, Osgin1, Pacc1, Pan3, Pcbp1, Pcsk7, Pecr,
Perp, Pgap6, Phlda1, Phlda3, Pitpnb, Plk2, Plod2, Plpp2, Pmpca, Ppcs, Ppfibp1, Ppp1r1a, Ppp2ca, Ppp2cb, Prdx1, Prkab1, Psma2, Psma4, Psmb3, Psmc1, Psmd2, Psmd4, Psme1, Ptgr1, Pts,
Rab11a, Rad23b, Rangrf, Rarres2, Rassf5, Rbbp6, Rbis, Reep6, RGD1564906, Rnf166, Rnpep, Rpl12, Rpl21, Rpl23, Rpl32, Rpl39, Rpl6, Rps11, Rps15, Rps17, Rps19, Rps20, Rps3a, Rps8, Rraga,
RT1-Da, S100a1, S100a4, S100b, Scp2, Selenoh, Septin9, Sert1, Shank3, Slc12a7, Slc16a1, Slc22a18, Slc25a25, Slc2a5, Slc31a2, Slc6a18, Slco4a1, Smad5, Snn, Snrpel1, Son, Spns1, Spsb1, Sptbn1, Srp72,
Stard10, Stat3, Stmp1, Stt3b, Sulf2, Sult1c2a, Tacr1, Tacstd2, Tagln2, Tbca, Tgoln2, Timm8a1, Tle5, Tm9sf2, Tmed10, Tmed7, Tmed9, Tmem183a, Tmem205, Tmem50a, Tnfrsf12a, Tns1, Tomm22, Tpm4, Tpt1,
Trak1, Tsen34, Tsku, Tubb4b, Txn1, Txnip, Uba2, Ubl3, Ubr7, UGT1A6, Umod, Upb1, Uqcrh, Usp14, Vim, Wdr1, Wdr13, Wfdc2, Wls, Ywhah, Zc3h15-ps3, Zeb1, Zfand6, Zfp180, Zfx,
Zwint

Down-regulated or lower (298):
Pccb, Bmal1, Tff3, Atp5mc3, Pdcd7, Atp5f1d, Clybl, Akr1a1, Uqcrc2, Cx3cl1, Idh3g, Bsg, Mpc1, Hbs1l, Plau, Cmbl, Hspa5, Pgcka1, Cox7b, Vapb, Clp1, Adi1, Atp2b1, Hadhb, Pgk1,
Atp6v1a, Ehhadh, Ctbp1, Cryz, Slc25a3, Tmem51, Cd63, Glyr1, Mapt, Bag3, Atp5pb, Ankrd46, Rin2, Pah, Glyatl2, Hexa, Suclg1, Rhoa, Egf, Chd1l, Prlr, Lmcd1, H1f0, Atp5po, Pawr,
Selenof, Folr1, Pttg1ip, Pcca, Ivns1abp, Slc29a3, Glb1, Lrp2, PTHR1, Nlgn2, Nr1h4, Gc, Lsm10, Mgll, Mdh2, Slc22a12, Tmlhe, RGD1561181, Cyb5b, Cxcl12, Cd74, Clpx, Eci3, Slc6a8, Vdac2,
Pdzk1ip1, Bckdk, Vps29, Cyp2e1, Smpd1, Polg2, Apcs, Avpr2, Dao, Dusp7, Slc7a12, Acaa1b, Glmp, Hddc2, Srsf5, Scoc, Acsm2, Ndrg1, Tmbim6, Nt5e, Cdhr5, Tceal9, Psph, Cxxc5, Napa,
Adtrp, Neurl2, Pck1, Slco1a1, Papss1, Sgta, Rilpl2, Prph, Vnn1, Gask1b, Snx3, Gldc, Scrn2, Tpp1, Slc22a5, Espn, Adh1c, Comt, Gpx3, Hao2, Canx, Fahd2a, Secisbp2l, Pgam1, Fbp1,
Scnm1, Nnt, Sparc, Aldh3a2, Hnrnpf, Auh, Gda, Cd99l2, Tmem50b, Slc13a2, Vkorc1, Nlrp6, Ephx2, Col4a1, Glod5, Ahcy, Ltbp4, Crym, Cox5a, Gatm, Dram2, Dgkg, Cdc42, Dhtkd1, Mtarc2,
Rnaset2, Bola3, Slc39a8, Ndufs7, Pias2, Fn3k, Rbp1, Kifc1, Cpq, Palm2akap2, Abi1, Zfp541, Camk2n1, Pth2r, Nat8f3, Rpl10a, Oxa1l, Selenop, Npm1, Pgap2, Marchf6, Rab29, Isoc2b, Gdi2, Ptgds,
G6pc1, Cela1, Alad, Dpp4, Ndufb10, Psat1, Mpst, Apoe, Slc25a30, Iah1, L3hypdh, Acaa2, Immt, Phb2, Slc27a2, Klk1b3, Phpt1, Anpep, Tpcn1, Stard7, Atp1b3, Acsl1, Atp1b1, Acp5, Bloc1s5,
Echs1, Prss8, Ranbp1, Sdhb, Ggh, Rida, Dmgdh, Use1, Tmem14c, Galnt11, Plac8, Ugp2, Mccc1, Spp2, Nap1l4, Pabir1, Serping1, Ezr, Bola1, Dnpep, Sesn1, Rbpms2, Tsc22d1, Cotl1, Dcxr,
Lamtor1, Calm3, Cnpy3, Haao, Slc3a2, Lamp2, Maf, Uap1l1, Htra1, Degs1, Rnf5, Snx6, Id3, Fmo1, Slc4a4, Ndufb8, Slc3a1, Ca2, Slc37a4, Hnmt, Ldhb, Ap3m1, Apoo, Minpp1, Hrg,
Hspe1, Rpsa, LOC494529, Xylb, Plpbp, Add3, Mrpl28, Igfbp3, Sat2, Fahd1, Fcgrt, Sod1, Pyroxd2, Atp5mc1, Crtap, Dus1l, Oplah, Ptcd3, Hacl1, Ddx6, Cxcl16, Slc7a7, Sccpdh, Cltrn, Cpd,
Sub1, Plpp3, Pnrc1, P4hb, Prodh2, Abhd17c, Fmc1, Dpp7, Ndufb5, Aspa, Manba, Ddc, Ddit4l, Nudt16l1, Ces1c, Coa5, Ctsc, LOC103690178, Mrfap1, Acox1, Tmem252, Rdh16, Hadh
